Gene list: MGP
Organism: Homo sapiens
Source: Harmonizome dataset LINCS L1000 CMAP CRISPR Knockout Consensus Signatures
Set type: gene perturbation
Association: gene-gene associations by differential expression of gene A following perturbation of gene B
Measurement: gene expression by L1000 assay
matrix Gla protein. The protein encoded by this gene is secreted and likely acts as an inhibitor of bone formation. The encoded protein is found in the organic matrix of bone and cartilage. Defects in this gene are a cause of Keutel syndrome (KS). Two transcript variants encoding different isoforms have been found for this gene. [provided by RefSeq, Jun 2010] (NCBI Entrez Gene Database, 4256)
Link: https://ncbi.nlm.nih.gov/gene/4256

Increased expression (249):
RPS4Y1 EIF1AY TIMM22 KDM5D CSTA HTRA1 BAMBI UCHL1 LPAR1 CDH1 DDX3Y PROM1 ADIRF F2RL1 STEAP1 TFPI2 IPO13 TPSAB1 NPC2 FAR2 NID2 PTPRD NPEPL1 SMS CTSD
LGALS3 CLEC11A PTK2B SRPX CYP1B1 SMYD3 LXN DPYSL2 SERPINF1 GLDC PECR ZBTB18 PLAAT4 JPT2 SATB2 PAK1IP1 SPINT2 RARRES1 SLC16A4 HMGB3 ITM2C ANXA4 TGFB3 CA12 PNMA2
MMP1 CD9 KRT19 NAV3 SERPINB2 DEGS1 BTK ABCC4 GNAI1 TNFAIP6 LY86 SC5D APOD CD320 CCL20 TEX30 UGCG CDKN1B PIR LRRC17 VCAM1 NIT2 FABP5 AHR PLAAT3
EAF2 ADGRF5 S100A9 PARM1 POSTN SLC3A1 PAN2 AGR2 MARCKSL1 LCN2 RAMP1 PRPF4 CEACAM6 SYBU BBOX1 KCTD12 GMFB GADD45A ARHGAP29 SLCO4C1 CXCL3 METRN DEFA4 CCL19 ADGRG2
PHACTR1 KIF1A SLC6A1 AOC1 FXYD2 PLGRKT OPN3 ITGA4 MATN2 ITM2A TSPAN7 RGS4 BCHE ARHGDIB AEBP1 NVL S100A8 MFAP3L CAPN3 GNG7 KCNJ16 CXCL13 SLC15A2 RPS27L PBLD
NEFH USP9Y PITX3 MGP LTF PCNA DNMT3A NUPR1 MYB PLEKHF2 TRIB2 CSRP1 H2BC5 SDHAF3 JAG1 APOC1 SYNE1 MZB1 SMAGP GPM6B PRKAR2B LTBP1 DCK BPHL S100P
PLK2 DEFB1 VRK1 TENT5C EMP3 SERPINE2 GUCY1B1 ARL4C ICAM2 ZBTB20 SLC4A4 SUGCT P4HA1 ARMCX1 EVI2A CAMP UAP1 ASPA IDI1 S100B MRPL48 MAP9 HMGN5 G0S2 DKFZP586I1420
THBS2 CUX2 RIDA SELENOP ACAT1 CD69 CXCL8 PMEL CR2 ZNF329 RIN2 KIAA0930 GSS CYFIP2 CCND2 APMAP ACTA2 CPM CTBS CEP15 AP3S1 TRAPPC6A CDH6 FKBP3 SERPINH1
TSPAN15 FOS TBC1D9 TMT1A IGFBP6 ANPEP TASP1 MGAM C1orf54 FRZB RPA3 MMP9 TIMM8B GALNT1 ST3GAL6 PRDX4 CEACAM8 ZSCAN18 NME4 WASL MLF1 PAQR3 EGOT PLEKHB2 EPS8
NELL1 COBL CRIPT ZNF226 NBL1 CHIC2 BASP1 SLIRP TTC39A SPA17 TMEM38B MEF2C GPX1 MB SCPEP1 LYRM4 HSD17B8 PLA1A GPX7 GLUD1 OLFML3 PTN SMIM7 CTSG

Decreased expression (249):
XIC, DNAJA3, EEF1A2, STAT3, RGCC, MAP7, CD40, CA2, EIF2S3, EIF5A, IL32, FABP4, GNAS, MCL1, MAGEA3, TFAP2C, PCSK1, PSMC3, L1CAM, ADM, ABLIM1, RHOBTB3, PRDX2, LCP1, TNNC1,
CADM1, PDZK1IP1, MGAT4B, GRIA2, CHAC1, WNT5A, ODAM, COPA, AURKB, FSD1, TAGLN2, MAGEA12, ACP2, COQ8A, GABRP, OAZ1, ACTB, HLA-B, CHGB, LRRN3, MSL1, SDC2, COL15A1, MYBL2, RNF130,
SFRP1, VPS72, TLE4, MAPKAPK2, RBM38, PIM1, PITX1, PLA2G4A, PBX1, NFATC3, SRC, BEX3, ADGRE5, TMPRSS11E, PRMT1, SLC6A8, HCRT, RTL8C, POLDIP2, DIO2, NES, GZMB, TNFSF10, SEC14L1, TUBGCP4,
SMC1A, MMP2, LEF1, ID1, P4HB, MBOAT7, SLC39A14, TMEM204, CNN2, F13A1, MAN2A1, IFRD2, MAGEA4, ACTN4, MGLL, NIT1, FRY, PODXL, NEAT1, FZD10, CD163, ITGA6, MYL9, PLA2G2A, TMED9,
SLCO4A1, PLPP3, MAGEA1, ZNF750, AP3D1, ORC1, TWF2, DUOX2, GBP2, PRPF31, AMDHD2, OXA1L, HOXB6, C1RL, PAFAH1B1, FBLN5, FGFR2, NELL2, HMGCS2, SRSF1, RFTN1, IER2, BCAP31, DHRS3, MYH2,
IKBKE, MEX3D, NIBAN1, UQCRC2, FHL1, IFITM3, DDX21, PHACTR2, MAP3K5, ZKSCAN1, CDC37, ALDH1A1, PLXNA2, SERPING1, DLST, CEBPB, TM9SF3, TGFBR3, SEC61A1, PLPP2, MYL2, ZFAND5, MEIS2, YIPF5, KLF9,
RASIP1, GSTT1, CALML5, FLNA, EDN3, CDIPT, TFRC, EHHADH, FBL, RFC2, MYBPC1, NID1, NCAPD2, C1orf56, TAF15, KCNN4, XPO7, TNPO3, PSG5, CYB5R2, GPR171, ACTC1, PDE3B, DMD, AKR1B10,
ASF1B, RASA4, ZHX2, SNX7, SIAH2, CLIC3, RGS13, MRC2, PDAP1, MVP, LRIG1, LUM, UBE2H, FABP6, RBMS1, CAPNS1, NFASC, PDE2A, RPS6KA1, DCSTAMP, NCOA3, IL33R, UBXN7, U2AF1, SLN,
NTRK2, TNNI2, GSTA1, CDH12, TMEM259, KLHL41, TRIB3, HAPLN1, CSRP3, DSC2, AQP3, ZEB1, PPFIBP2, DDR2, MLXIP, CASP8, ITK, PAK4, LPIN1, PDZD2, HOOK2, DPYSL3, NUSAP1, CLEC2B, MYL1,
PPL, KLK13, MME, EIF4G1, PI4KA, FPGS, GBP1, R3HDM4, GPI, DEK, RUNX1, RTN4, RTN2, PLTP, DSG3, ESPL1, PRSS21, KLHDC3, ASAP1, PGD, GASK1B, HYOU1, A2M, PHACTR4
